mL167
Homo sapiens, Enrichr library Proteomics Drug Atlas 2023

Set type: proteins whose abundance changes after treatment with a compound
Resource: https://www.nature.com/articles/s41587-022-01539-0

Up-regulated or higher (144):
ACAD10 ACSL5 ACTR1B ALDOA ALKBH7 ANKRD39 ANXA2 AP1G2 APBB1 APOBEC3G APOE ARL6IP6 BAG1 BCKDHA BCOR BLOC1S5 BRF2 C2CD3 C4BPA CALD1 CDK18 CEP57 CFL1 CLK1 CLK2
CLK4 COA4 COMMD2 COQ8A CPOX CUL7 CYP24A1 DCLRE1B DEPTOR DST EIF5A ELF3 ENO1 ENO3 EPG5 ETV6 FBXL20 FBXL8 FBXO44 GALNT4 GATA2 GATD1 GGACT GPRC5C GRB14
GUCD1 HMGB2 HSPA6 IRS1 IRS2 ISOC2 KCTD12 KIAA0825 KIAA1191 KIAA1210 KMT2B LMOD1 LRP5 MBTD1 MIIP MRM1 MSX2 MT1X MTFP1 MYH4 NDUFAF6 NDUFB4 NMNAT3 NR1H2 NRBP2
OBSL1 OTUD5 PAQR7 PCBP3 PCMTD2 PDCD4 PFKFB1 PFKFB4 PGGHG PKLR PLA2G4B PLCD1 PPIA RABEP2 RASSF1 RCBTB1 RCCD1 RGN RGS12 RNF141 RNF220 RNF4 RPL13A RPL17 RPL18A
RPL26 RPL27 RPL35A RPS14 RPS25 RSAD1 S100A4 SAYSD1 SERF2 SERPINE2 SLC25A39 SLC38A7 SMAD1 SMG1 SMOX SNRPD2 SP100 SPCS1 SSNA1 STAT2 SYTL1 TACSTD2 TBC1D31 TEX9 TGIF1
THNSL1 TM7SF2 TMC4 TMC5 TMEM134 TMEM94 TPST2 TRAIP TRIB1 TRIM2 TRIM44 TSTD2 TTLL4 USP31 VSNL1 WDR20 ZDHHC8 ZNF263 ZNF888

Down-regulated or lower (148):
ABCC9, ALOXE3, ALS2CL, ANK2, ANLN, ARG2, ARHGAP23, BORCS5, BSDC1, C1QTNF3, CARD10, CCDC91, CCDC97, CCNF, CCSER2, CD320, CD58, CDC42EP2, CEP104, CERK, CHRD, CLN8, CLU, CNTRL, COBL,
COL14A1, COL7A1, CPA4, CPNE5, CST6, CYP27B1, DAPK2, DDN, DEPDC1, DEPDC1B, DEPDC7, DPYSL2, DUSP5, ECHDC3, ENC1, EPHB3, F13A1, F3, FAM177A1, FANCC, FBXO31, FBXO33, FLNA, FN1, GJC1,
GPR180, GRHL1, HAL, HDDC3, HERPUD1, HGFAC, HSPA12B, ITGAM, KCTD6, KIAA0586, KIF1B, KLHDC8B, KLHL13, KLHL29, MAP3K12, MARCKS, MCAM, MDM2, MPV17, MRAS, MYH15, NAA40, NABP1, NES, NF1,
NIPA2, NRBF2, NRP1, OSGIN2, PDE2A, PIGL, PIP, PIP4P2, PLEKHB2, PLK1, PLXNB1, PPP1R15B, PPP1R2, PPP1R2B, PRKX, PRR11, PSAT1, PYGM, RABEP1, RANBP17, RHOBTB3, RILPL2, ROR1, RPL36AL, RRM2,
RTN1, RWDD1, S100PBP, SCARA3, SCLT1, SDC1, SDC4, SEMA3B, SEMA7A, SGMS2, SHCBP1, SIRT2, SLC1A4, SLC1A5, SLC35F6, SLC39A14, SLC7A2, SLC7A5, SLF2, SMTN, SPAG17, SPIRE2, SPTBN5, STC2, SYAP1,
SYTL3, TACC3, TFAP2C, TMEM184A, TNFAIP8, TNFRSF12A, TNS2, TPM2, TRIM15, TRIM16, TTLL7, TWSG1, UBAP1, UNC13D, ZCCHC2, ZG16B, ZNF142, ZNF189, ZNF552, ZNF655, ZNF761, ZRANB1, ZXDB
